Gene set: Mitomycin C-1.7 mg/kg in Saline-Rat-Bone marrow-1d
Species: Rattus norvegicus
Database: Enrichr library DrugMatrix
Set type: genes differentially expressed in rat or human cells and tissues after a compound
Resource: https://ntp.niehs.nih.gov/drugmatrix/

Up-regulated or higher (310):
Aard, Abhd8, Abtb2, Acbd3, Acox2, Acp5, Adam10, Adam15, Adora1, Adora3, Adra1d, Akap4, Alas2, Aldh1a2, Alox15, Alpk3, Ampd2, Arap1, Arhgdib, Arl5a, Asic3, Asxl1, Atosb, Atp1a3, Atraid,
B3gat1, B3gnt7, Baat, Banf1, Barhl1, Bnip3l, Bpgm, C9h2orf69, Ca3, Cad, Capn15, Capn9, Cckar, Ccng1, Ccr5, Cd320, Cd74, Cdc25b, Ceacam1, Chd3, Chrm5, Chrna1, Chst10, Cish, Clybl,
Cma1, Cndp1, Copb2, Creb1, Crmp1, Cxcl16, Cxhxorf38, Cyp1a1, Cyp1b1, Cyp2c22, Cyp2f4, Dapk1, Dbndd2, Ddx24, Deaf1, Dhrs1, Dnajb9, Dohh, Dpf1, Dpm2, Drd4, Dusp2, Dusp5, Dusp7, Ebf1,
Ecel1, Echdc2, Efnb3, Eif4g2, Etnk1, Exoc3l4, Exosc2, Extl2, Extl3, Faap24, Fcna, Flna, Foxa3, Gatad2b, Gda, Gfra3, Ghdc, Gldc, Glmp, Glod5, Gorasp1, Gpha2, Gpr12, Grik5, Grn,
Grpr, Gss, Gsta2, Gstp1, Gstt3, Gzma, Hal, Hck, Helz2, Hip1r, Hmga2, Hoxa2, Hpn, Hrg, Hrk, Hscb, Hspa8, Hspbp1, Ibsp, Il10ra, Il2rg, Inhbe, Inpp5b, Iqgap3, Irf7,
Isca2, Isg20l1, Itgb1bp1, Jkamp, Jun, Katnbl1, Kcna2, Kmt2b, Krabd3, Kti12, Kynu, Lage3, Lat, Lcn2, Leng9, LOC100125365, LOC366772, LOC641523, Lrba, Lrrtm1, Ltb4r, Map2k5, Map4k3, Marchf9, Mbd3,
Mgat1, Mgat3, Mgst1, Micu2, Mkrn1, Mllt6, Mmp2, Mmp9, Mpp1, Mrps11, Mrps5, Muc17, Myo9a, Ncoa3, Nedd4, Neu2, Nipsnap1, Nkg7, Nlgn2, Nptxr, Npy4r, Nr0b1, Nrbp1, Numb, Olr1,
Or1e35b, Or7a38e, Orm1, Ostf1, Otud3, P2rx2, Pabir1, Padi3, Papss1, Pcsk7, Pcyt1a, Pecr, Pfkl, Phospho1, Pias3, Pip5k1c, Pkd2, Pklr, Pla1a, Plcd1, Plcg2, Pld2, Pola2, Pom121, Popdc2,
Ppm1f, Ppp1r15a, Ppp1r18, Ppp4r3a, Prelid1, Prf1, Prickle3, Prpf19, Prph, Prpsap2, Prr3, Psg19, Psmd11, Psmd3, Psme1, Ptafr, Ptp4a3, Ptpn7, Ptprj, Ptprn2, Rab11fip5, Rai14, Rapsn, Rdh5, Rgr,
Rhoc, Ripk3, Rmnd5a, Rnd2, Rnf10, Rnf26, Rnf34, Rrp7a, Rsad2, RT1-Da, Rtn1, Sars1, Scn4a, Sema6d, Septin1, Septin5, Serp1, Serpina3m, Serpind1, Serpini2, Sert1, Setd1a, Sh2b1, Shmt2, Slc14a1,
Slc25a33, Slc28a1, Slc39a4, Slc3a1, Slc44a4, Slc48a1, Slc4a1, Slc5a5, Slc6a18, Slc6a8, Slc7a12, Slc7a7, Slk, Slpi, Smad5, Smc5, Smco4, Smcp, Smim14, Sms, Sox18, Sparc, Spon2, Srrm2, Sstr2,
Stx18, Stx1b, Suox, Syk, Tacr1, Tas1r2, Thpol1, Tk1, Tmem158, Tmem223, Tmem41a, Tmem50a, Tnf, Tnfsf12, Tor1b, Trip12, Trnt1, Tsen34, Txnip, Tyrobp, Ubald1, Ubqln4, Usp2, Usp21, Vamp2,
Vamp4, Vdr, Vipr1, Vps4a, Vps51, Ypel3, Zfp483, Zfp787, Zfp830, Zranb3

Down-regulated or lower (290):
Abcb10, Acta2, Acyp1, Akr1a1, Alad, Anapc11, Ankrd13c, Anp32e, Anxa1, Ap2m1, Arf5, Arhgap11a, Atp2b1, Atp5f1a, Atp5f1c, Atp5f1d, Atp5mc1, Atp5mc3, Atp5mf, Baz1b, Bcas2, Btf3, Ca2, Calm2, Calm3,
Carhsp1, Ccna2, Ccne1, Ccz1, Cd37, Cdc45, Cdc50a, Cdca4, Cdca8, Cdk1, Cdkn2c, Cdkn3, Cdv3l1, Cfl1, Churc1, Ciao2a, Cib1, Cic, Cks2, Clk3, Clta, Cltc, Cmpk1, Cnn2, Commd8,
Cops6, Cox5a, Cox7b, Cpeb4, Csrp1, Cstb, Cxxc5, Cyb5a, Dazap1, Ddx39a, Dek, Dhrs11, Dnajc9, Dnmt1, Dut, Eef1b2, Eef1g, Eef2, Eif2s1, Eif3h, Eif5, Emc3, Ewsr1, Exosc7, F5,
Fam111a, Fam117a, Fam120a, Fam89b, Fbl, Fbxo7, Fcnb, Fen1, Fgl2, Fth1, Furin, Gadd45a, Gata1, Gclm, Ggh, Glul, Gmfg, Gpcpd1, Guk1, Gusb, Gypc, H2ax, H2az2, Hadhb, Haus4,
Hipk1, Hk1, Hmbs, Hmgb1, Hmgb2, Hmgn1, Hnrnpa1, Hnrnpf, Hnrnpk, Hnrnpm, Hopx, Hp, Hprt1, Hspa5, Hspe1, Ifrd2, Igfbp5, Ikzf5, Immt, Incenp, Ints13, Kat2b, Kcnn4, Kel, Kgd4,
Kif15, Kifc1, Pnp, Kmt5a, Lamtor2, Larp4b, Ldha, Ldhal1, Lgals3, Lig1, LOC120102456, LOC685548, Lsm5, Luc7l2, Lyl1, Lyz2, Mcm4, Mdc1, Memo1, Mier1, Mif, Minpp1, Mki67, Mknk1, Mmp14,
Mrpl53, Mrps12, Mrps35, Mxd3, Mybl2, Myh9, Nap1l1, Ncapd2, Ncaph2, Ncln, Ndufa3, Ndufa5, Ndufb10, Ndufb8, Nfe2, Nme2, Notch2, Npm1, Nsun2, Nup210, Pacc1, Pcbp1, Pck2, Pgk1, Plac8,
Ppm1a, Ppp1r9b, Prc1, Prdx1, Prdx2, Prdx4, Prg2, Prkag1, Prpf38b, Psma4, Psma5, Psma6, Psmb3, Psmb4, Psmc2, Psmc4, Psme2, Psme4, Ptpa, Ptpn11, Pts, Racgap1, Rack1, Raly, Ran,
Rbbp6, Rbbp7, Rbm10, Rbm3, Rbm8a, Rec114, RGD1564906, Rnaset2, Rnps1, Rpia, Rpl10, Rpl10a, Rpl23, Rpl29, Rpl32, Rpl35a, Rpl39, Rps10, Rps11, Rps15, Rps17, Rps19, Rps20, Rps3a, Rps5,
Rps6, Rps8, Rpsa, Rrm1, S100a4, Sdhb, Selenof, Serbp1, Sf3b2, Sfpq, Snrpb, Snrpel1, Snw1, Sod1, Son, Spc24, Srsf11, Srsf3, Srsf5, Stmn1, Stmp1, Sub1, Synj1, Tacc3, Tagln2,
Tardbp, Tbca, Tcf19, Tfrc, Tln1, Tmcc2, Tmem14c, Tmem256, Tmpo, Tollip, Top1, Tpm4, Tpt1, Trak2, Trir, Tsc22d1, Tsc22d4, Tuba1b, Tubb4b, Tubb5, Txn1, Uba2, Ube2b, Ucp2, Uqcrh,
Urod, Use1, Usp7, Vdac3, Vim, Wbp2, Wdr1, Xpo1, Xpo7, Ybx1, Ybx3, Ypel4, Ywhah, Zfand6, Zfp469
